Organism: Mus musculus
Source: Enrichr library RNA-Seq Disease Gene and Drug Signatures from GEO
Set type: genes differentially expressed between conditions of a GEO RNA-seq study
Resource: http://www.ncbi.nlm.nih.gov/geo/

Up-regulated or higher (498):
Bltp2, Elapor1, AC149090, Aco2, Actb, Actg1, Actn4, Adcy6, Adgrg1, Adipor2, Ahcyl2, Ahnak, Akr1a1, Alcam, Aldh2, Aldh7a1, Aldoa, Amy1, Amy2a1, Amy2a2, Amy2a3, Amy2a4, Amy2b, Anapc5, Ang,
Anpep, Anxa4, Ap3d1, Apoe, App, Arcn1, Arf1, Arf4, Arhgdia, Asns, Atf4, Atp1a1, Atp1b1, Atp2a2, Atp5f1a, Atp5f1b, Atp8b1, Atxn2l, B2m, B4galnt1, B4galt4, Bsg, Btbd3, C3, Calm1,
Calr, Canx, Cat, Cblif, Cckar, Ccnd2, Ccng1, Ccnl2, Cd164, Cd24a, Cd63, Cd81, Cdc42ep1, Cep85, Chd9, Chia1, Chp1, Cldn3, Clps, Cltc, Clu, Cnbd2, Col1a1, Col1a2, Col3a1,
Col4a1, Col4a2, Col6a1, Col6a2, Col7a1, Copa, Copb2, Cope, Copg1, Cox4i1, Cox7a2l, Creb3l1, Csde1, Csrp1, Cst3, Ctnnb1, Ctnnd1, Ctsb, Ctsd, Cyb5b, Cyp4v3, Cystm1, Nopchap1, Dcn, Ddb1,
Ddost, Ddx17, Ddx39b, Ddx5, Ddx6, Degs1, Dmbt1, Dnajc3, Dstn, Dtx4, Duox2, Dusp11, Dync1h1, Edem1, Edem2, Eef1a1, Eef1b2, Eef1g, Eef2, Ehf, Eif1, Eif3a, Eif3f, Eif3h, Eif4a1,
Eif4a2, Eif4b, Eif4g1, Eif4g2, Eif4h, Eif5a, Epn1, Ergic3, Fam149a, Fam174b, Fam20b, Fam234b, Fau, Fbn1, Fkbp4, Fn1, Fndc3a, Fth1, Ftl1, Furin, Gabarap, Ganab, Gbf1, Gdi2, Gfpt1,
Ggh, Ghr, Gkn3, Glo1, Glul, Gm10076, Gm10163, Rps18-ps6, Gm10275, Gm10288, Uba52rt, Gm15427, Gm15500, Gm29216, Rps7-ps3, Gm7536, Gm8797, Gm9843, Gnas, Golga4, Golgb1, Gsn, Gstm1, Gstm2, Gtf2i,
H1f0, H2-D1, H3f3a, H3f3b, Habp2, Hdlbp, Hectd1, Herpud1, Hgfac, Hid1, H13, Hnrnpa2b1, Hnrnpa3, Hnrnpf, Hnrnph1, Hnrnpk, Hnrnpu, Hook1, Hsd17b13, Hsp90aa1, Hsp90ab1, Hsp90b1, Hspa5, Hspa8, Hspg2,
Huwe1, Hyou1, Ifi27, Igfbp4, Igfbp5, Ints6l, Irf2bp2, Irf6, Itm2b, Itpr2, Ivns1abp, Jun, Jund, Kcnq1, Klhdc10, Krt18, Krt8, Lamb3, Lamp1, Laptm4a, Lbh, Leng8, Lgals3bp, Lman1, Lman2,
Lpl, Ltbp3, Luc7l2, Ly6e, Maged1, Man2b1, Manf, Map1lc3b, Mdh1, Mecom, Mia2, Mia3, Miga1, Mlec, Morf4l2, Mprip, mt-Atp6, mt-Co1, mt-Co2, mt-Co3, mt-Cytb, mt-Nd1, mt-Nd2, mt-Nd4, mt-Nd5,
mt-Nd6, Mt1, Mt2, Mtus1, Muc1, Myh9, Myl6, Myrf, Naca, Nbr1, Nedd4, Niban2, Nisch, Nono, Nop53, Npm1, Nucb1, Nucleolin, Oaz1, Ogdh, Ogt, Os9, P4hb, Pabpc1, Pcbp1,
Pcbp2, Pccb, Pdha1, Pdia2, Pdia3, Pdia4, Pdia6, Pebp1, Pepf, Pgc, Pigr, Pik3c2a, Pik3c3, Pik3r1, Pkm, Pla2g1b, Pld3, Pnlip, Ppia, Ppib, Prdx1, Preb, Prpf8, Prr15l, Prrc2a,
Prss23, Psap, Ptma, Ptp4a1, Qars1, Qsox1, Rab1a, Rab2a, Rab3d, Rabac1, Rack1, Rbm39, Rbpjl, Reg3b, Reg3d, Retreg1, Rnase4, Rnf10, Rpl10, Rpl10-ps3, Rpl10a, Rpl11, Rpl13, Rpl13a, Rpl14,
Rpl15, Rpl17, Rpl18, Rpl18a, Rpl19, Rpl21, Rpl22, Rpl23, Rpl23a, Rpl24, Rpl26, Rpl27a, Rpl28, Rpl29, Rpl3, Rpl3-ps1, Rpl30, Rpl31, Rpl32, Rpl34, Rpl35a, Rpl36, Rpl36al, Rpl37a, Rpl38,
Rpl4, Rpl41, Rpl6, Rpl7, Rpl7a, Rpl8, Rpl9, Rplp0, Rplp1, Rplp2, Rpn1, Rpn2, Rps10, Rps11, Rps12-ps3, Rps13, Rps14, Rps15, Rps15a, Rps16, Rps17, Rps18, Rps19, Rps2-ps10, Rps2-ps13,
Rps20, Rps21, Rps23, Rps24, Rps25, Rps26, Rps27, Rps27a, Rps28, Rps29, Rps3, Rps3a1, Rps4x, Rps5, Rps6, Rps7, Rps8, Rps9, Rpsa, Rpsa-ps10, Rrbp1, Rsrp1, Scara3, Scd2, Scp2,
Sdcbp, Sdf4, Sdha, Sec16a, Sec23b, Sec24c, Sec31a, Sec61a1, Sec62, Selenop, Serf2, Serinc3, Serp1, Sf1, Sf3b1, Sgms2, Slc25a3, Slc25a39, Slc25a5, Slc35a3, Slc35g1, Slc38a2, Slc39a7, Snrnp70, Soat1,
Son, Sord, Sox9, Sparc, Spint2, Spp1, Sptbn1, Sqstm1, Srpra, Srrm2, Srsf11, Srsf2, Srsf5, Srsf6, Ssr3, Ssr4, St6galnac2, Stard10, Stx5a, Stxbp2, Surf4, Syvn1, Tcf25, Tcp1, Tent5c,
Tfdp2, Tff2, Tgoln1, Thbs1, Tle5, Tm9sf2, Tm9sf3, Tmbim6, Tmed10, Tmed2, Tmed3, Tmed6, Tmem214, Tmem59, Tmem63a, Tmem64, Tmprss2, Tmsb4x, Tnrc6a, Tpt1, Tpt1-ps3, Tram1, Trim24, Trp53inp1, Trp53inp2,
Try10, Try4, Tspan1, Ttr, Txndc5, Txnip, Uba1, Uba52, Ubb, Ubc, Ube2d3, Uso1, Usp19, Usp9x, Vcp, Vdac2, Vsig2, Wars1, Xbp1, Ybx1, Ywhae, Reg1, Zg16

Down-regulated or lower (499):
1810009J06Rik, Shisal1, Prss3b, 3425401B19Rik, Spmip11, Cdcp3, 6030445D17Rik, Abcc8, Acacb, Acap1, Actrt3, Adamts7, Adm2, Agbl1, Ahcy, Aim2, Aldh1b1, Aldh1l2, Aldob, Amy2a5, Angptl1, Angptl7, Apoc4, Apol7c, Aqp12,
Arhgap26, Arl4a, Art2b, Atf5, Atg9b, Atp2a3, Avpr2, B3gnt5, Baiap3, Bank1, BB114814, BC034090, Bglap3, Bin2, Blk, Bmp3, Bok, Brsk2, Cabp2, Cacna1a, Cacna2d2, Camkk1, Ca15, Casp9, Cbfa2t3,
Ccl19, Ccl5, Ccr7, Cd19, Cd22, Cd37, Cd4, Cd79a, Cd79b, Cd8a, Cd8b1, Cdhr1, Cdhr2, Cel, Cela1, Cela2a, Cela3a, Cela3b, Celf3, Celsr3, Cerkl, Ces5a, Chac1, Chd5, Chga,
Chgb, Chst2, Chst3, Ciart, Cldn10, Cldn9, Clec11a, Clstn3, Cnr2, Cntnap2, Coch, Colq, Cox6a2, Cpa1, Cpa2, Cpb1, Cpe, Cphx1, Cr2, Crlf1, Cryab, Cth, Ctrb1, Ctrc, Ctrl,
Cuzd1, Cxcr5, Cyp39a1, Cyp4f18, D7Ertd443e, Dagla, Dclk3, Ddi2, Dhx34, Disp2, Dlg2, Dnase1l3, Dpf1, Dsc3, Dtx1, Dusp2, Dym, Dynlt1a, Ear6, Eif4ebp1, Elavl4, Elovl6, Epha8, Epsti1, Erp27,
Esr1, Exoc3l4, Extl1, Extl3, Eya1, Fam169b, Fam81a, Fat2, Fat3, Fcer2a, Fcmr, Fcrl1, Fcrla, Ffar2, Fgf21, Fgfr3-ps, Fkbp1b, Flvcr2, Foxred2, Fut1, Fyn, G6pc2, Gal, Galnt2, Galnt6,
Gamt, Gatm, Gbgt1, Gbp8, Gc, Gcat, Gcg, Gck, Gcnt1, Gdpd5, Gfi1, Gfra1, Ggt1, Gimap3, Gimap7, Gipr, Gjb1, Gjb2, Gjc2, Gls2, Glycam1, Gm10109, Gm10110, Gm10134, Gm10155,
Gm10171, Kpna2rt, Gm10232, Gm10240, Prss3l, Gm11868, Gm12966, Il11ra3, Gm13370, Gm13736, Gm13835, Slc28a2b, Gm14176, Gm14416, Gm14648, Gm14755, Impdh2-ps, Gm15645, Gm15772, Gm15793, Gm15823, Gm1818, Gm19353, Gm20431, GM20671,
Gm3375, Capza1-ps1, Ccdc7a, Gm4294, Gm4540, Gm4724, Ahcyl, Gm5075, Gm5315, Gm5320, Gm5409, Prss1l, Fbl-ps2, Gm6311, Gm6756, Gm6916, Gm7008, Gm7332, Gm7901, Gm7993, Gm8203, Gm8623, Gm9252, Gm9392, Gm9396,
Gm9726, Pam16l, Gm9923, Gmpr, Gng4, Gnmt, Gp2, Gpr132, Gpr158, Gpr26, Gpr45, Gpsm1, Grap2, Gria2, Grk1, Gucy2c, Gvin1, H1f4, H2-Ob, Hapln1, H3c14, H3c15, Hsp25-ps1, Iapp, Ifrd1,
Ighd, Ighg3, Igkv4-70, Igkv8-16, Igkv9-120, Iglon5, Ikzf3, Il22ra1, Il2rg, Il4i1, Il7r, Inha, Ins1, Ins2, Insrr, Itk, Izumo1, Kansl2-ps, Kcnd3, Kcnh1, Kcnip2, Kif1a, Kif21b, Kif24, Kirrel2,
Klhdc8a, Klhl33, Klk1, Klk1b11, Klk1b15-ps, Klk1b3, Klk1b4, Klk1b5, Klk1b7-ps, Klk1b8, Kmo, Krt20, Lars2, Lcat, Lck, Lef1, Lhx3, Aatk, Lrrc10b, Lrrc75b, Ltb, Ltbp2, Ltf, Mapt, Marco,
Mast3, Mat1a, Matn4, Mcrip2, Mknk1, Mpc1-ps, Mro, Ms4a1, Ms4a4c, Muc4, Muc6, Myc, Myo16, Myom3, Myt1, Nags, Napsa, Nat8b-ps, Nceh1, Ndrg1, Nell1, Nes, Neurod1, Ngp, Nkx6-1,
Nlrp3, Nmnat2, Npy1r, Ntrk3, Nuak1, Odc1, Olfm2, Or2y1g, Orai2, Orm1, Osbp2, Oscp1, Otud3, P2rx1, P2ry14, Pacsin1, Padi1, Padi2, Pappa2, Parm1, Pax5, Pcbd1, Pck1, Pcsk1n, Pcsk2,
Pde2a, Pde6a, Pde8b, Pdyn, Pgf, Pgk1-rs7, Pim3, Pipox, Pkd1l2, Plcb4, Plk2, Plxnd1, Pnliprp1, Pnliprp2, Ppara, Ppy, Prlr, Prnd, Prop1, Prph, Prss1, Prss2, Try5, Psat1, Psmb10,
Ptf1a, Ptger3, Ptprc, Ptprcap, Ptprj, Ptprn, Pyy, Qsox2, Rab26, Rab37, Rap1gap, Rasal3, Rasd1, Rasgrp1, Reg2, Relt, Rfx6, Rhox4a, Rhox4c, Rhox4e, Rimbp2, Rimbp3, Rims1, Rnase1, Rnase2a,
Rnase2b, Rnf212, RP23-62O7, RP24-78F23, Rpl10-ps2, Rpl13-ps6, Rpl13a-ps1, Rpl19-ps11, Rpl30-ps10, Rpl9-ps6, Rps15a-ps7, Rps3a2, Rps8-ps1, Rpsa-ps1, Rragd, Rrs1, Rufy4, Rxfp1, S100a8, S100a9, Scg2, Scg3, Scg5, Sco2, Scp2-ps2,
Sdr9c7, Selenbp2, Sell, Serpina1e, Serpinb1a, Serpini2, Sez6l2, Shank1, Siglecg, Slamf6, Slc16a6, Slc24a3, Slc26a6, Slc30a2, Slc30a8, Slc38a3, Slc39a5, Slc41a1, Slc4a1, Slc6a17, Slc6a4, Slc7a3, Slco4a1, Smtnl2, Sox7,
Spib, Spink1, Spns2, Sst, St6galnac4, Stc2, Susd2, Sv2a, Sycn, Syndig1l, Syt13, Syt4, Tbc1d10c, Tcte2, Tead2, Tfrc, Thrsp, Tigit, Tmc3, Tmed11, Tmem132b, Tnfrsf13b, Tpm3-rs7, Trac, Trbc2,
Treml2, Trpv6, Tsga10ip, Tshb, Tspan5, Ttyh1, Tuba8, Ube2f, Uchl1, Ucn2, Unc79, Unc80, Vat1l, Vcp-rs, Vdr, Vipr1, Vstm2l, Vtn, Vwa5b2, Whrn, Xylt1, Zbed6, Zcchc18, Zcwpw1

Gene set: Ptf1a 14 days - Pancreas conditional knockout GSE70542
Study: GSE70542
